RASGRP2
Homo sapiens, Harmonizome dataset CM4AI KOLF21J CRISPRi Gene Perturbation Atlas

RAS guanyl releasing protein 2 (calcium and DAG-regulated). The protein encoded by this gene is a brain-enriched nucleotide exchanged factor that contains an N-terminal GEF domain, 2 tandem repeats of EF-hand calcium-binding motifs, and a C-terminal diacylglycerol/phorbol ester-binding domain. This protein can activate small GTPases, including RAS and RAP1/RAS3. The nucleotide exchange activity of this protein can be stimulated by calcium and diacylglycerol. Three alternatively spliced transcript variants encoding the same protein have been found for this gene. [provided by RefSeq, Jul 2008] (NCBI Entrez Gene Database, 10235)

Set type: gene perturbation
Association: gene-gene perturbation associations by differential expression of gene A following perturbation of gene B
Measurement: gene expression by RNA-seq

Increased expression (204):
SQOR, KCNE4, SLC16A11, CCDC198, SPINK6, NPPB, ETV7, OR9H1, H2BC1, GLOD5, BTLA, PPEF2, ACOT1, EFCAB3, KISS1, ERVV-2, ANGPTL6, NACA2, SIM2, MYBPC3, CLEC19A, CCNB3, TM4SF20, GRXCR2, OSGIN1,
PRSS41, PDIA2, NANOS3, SLC5A1, PDZD9, TMEM191B, TMEM217, PNOC, HBM, TREML1, CRYGA, ACOT12, RASSF6, IKZF3, NLRP10, RGL4, SLC9C2, GJB2, SLC22A13, FNDC7, SLC30A2, CCL3L3, MFAP5, GPR26, C11orf86,
CDKN2B, VCX2, ALB, ACER1, CYLC2, MYEOV, HTR3B, CATSPERH, SYT15, LTF, ASZ1, RAG2, SPATS1, FAM240A, CIMAP1D, H4C12, MYOCOS, RAB6D, CCN3, IRAG2, SLC7A13, IL1RN, C7, DMP1, CCIN,
TBX20, RAET1E, SLC22A16, P2RY6, COL19A1, NDRG1, OLAH, PTP4A1, S100B, S100G, KCNT1, C1QTNF9, MNAT1, CFAP45, TBX3, TPTE, SPMIP11, EVI2A, GABRR1, PRM1, BPIFB1, HSD17B13, CSTA, CHRFAM7A, B4GALT3,
SCGB1A1, EPX, EPO, TMEM204, ADGRF5, NR2E1, VTCN1, OR56B1, DRD2, EVPLL, LMOD2, GABBR1, KCNA1, FAIM2, MYADML2, SH2D1B, HIGD2B, CTSS, B4GALNT2, CLEC9A, NT5DC4, DCTN5, SLC22A24, CRTAM, CHI3L2,
P2RY13, AQP1, TRPM8, ALDH3A1, AOC1, SPAG6, ASCL2, ASCL1, C5orf46, DEFB123, LOC102724877, CACNG3, PITX3, SOST, TPH1, PRG2, STEAP4, SPON2, MMP12, TEX38, CCNO, CIB4, RTN4RL1, ZBED6, UBE2QL1,
TUBA8, ETNPPL, MKI67, ZPBP, NPIPB6, IMPA2, HMGCL, MATN4, HEXA, EEA1, ULK2, SMAP2, POLN, KAT14, PLET1, CD1D, ZNF384, AKNA, FAM47E, TRAF1, CAMTA2, SEPHS2, CADPS2, NDUFS2, HCST,
GRK5, PLA2G2C, TSGA10, UBAP1, ADCY8, USP24, SNX14, IPO8, ACP3, EPB41L5, ZSCAN20, SLC4A5, PTPN4, ROBO2, PARN, INTS6, GALNT2, ATP8B3, PDZD7, SIK3, SLC25A17, TRAM1, HDAC8, KCNQ2, BCL2L11,
TRAP1, GABARAPL1, SIRAL1, FAM161A

Decreased expression (89):
OAS3 ACTR3C SYBU PCDHA11 LEP NCR1 FAM167B CD177 PSAT1 SCIN BIN2 F7 MST1R POLE2 CCDC83 TRMT61B TMPRSS11A SYCP1 C9orf43 TMPRSS4 CMKLR1 LAMA4 FRK MTMR11 RASAL3
SP140 C1orf87 LOC122526780 PCDHA3 CFAP299 NOX1 TIGD3 COL9A2 GABRR3 CRYBB3 SDS UPK1B MB RAD9B PLAGL1 NOS3 USP32 RAP1GAP2 HMOX1 OCIAD1 INTS13 EBAG9 SLC17A7 ADGRL1 COCH
SLC35F4 H2BC12 PALLD MIS18BP1 SNRPG DCPS ZCCHC3 VPS26B ZNF480 DNAJC10 CARS1 CASTOR1 SV2A TRMT10B TRMT13 MRPS9 TTC14 JAG2 MB21D2 ZBTB46 PPP2R2B TRMT10A CHSY3 PCDHGA5 LMBR1
TMEM184A CFAP70 PRPF40B PAH DTX4 SNRPB ERVMER34-1 BTN3A3 STAT4 TLE2 AARSD1 GNRH1 UBAP1L URM1
